Set: MTOR knockdown 96h HA1E
Species: Homo sapiens
Database: Enrichr library L1000 Kinase and GPCR Perturbations
Set type: genes differentially expressed after knockdown, knockout, mutation or overexpression of the named gene
Resource: https://clue.io/

Up-regulated or higher (300):
RFXAP, CYTH2, ADRB1, ADM, CEACAM21, ZZEF1, PDX1, NPY6RP, SLC1A7, SLC49A3, SUV39H2, SLC27A2, NUDT7, CTCF, WARS2, FGF20, NTN3, HOXD1, G6PC2, GPR31, CTRL, BMPR2, SNRPN, EPO, CSF2RA,
NAIP, H2AC15, CCDC82, NR0B2, HOXB3, AVPR2, RAB40AL, PIBF1, IRGQ, GFM1, CDKL1, KLF17P1, KPNA5, ATF2, ASMTL-AS1, CNGA3, ADGRB3, MFGE8, NR5A1, BCL2, SMIM8, LCOR, ICE2, COLQ, SPAG8,
SERPINA3, DNAJC28, AMELX, POFUT2, GPR32, ABCC5, DCLK2, SEMA7A, RBM17, RAP1GAP2, AGAP2, PCDHA2, SYT12, TLL1, SRD5A3, TP53I11, KAT8, BTN2A3P, GSDMB, ART4, SELL, OR7C1, DPP8, UCHL5, KCNK2,
PCDHGA3, MSI1, TRAPPC6A, POU2F3, OR1A2, OR1F2P, LRFN4, BEGAIN, SOX5, MAL, EXO5, SIRT7, SH3GLB1, CAPN5, FAM182B, URB1, NINJ2, MUC6, PCDHB17P, JHY, P2RY6, PDIA2, IL17A, CPLANE2, ALX3,
PCDH11X, CHRNA2, INTS3, MAU2, CIRSR, NGB, CRIP1, XYLB, SUMO3, MAPK11, SIRPB1, HES2, QTGAL, DNAAF1, KNOP1, GPR75, MCM3AP-AS1, LOC441204, ALX4, IL17B, GOLGA6A, SPAM1, L3MBTL1, OR2B2, CCDC170,
VIPR2, RAB40A, C8ORF60, DGCR6L, MZF1, TTLL5, HCG9, SLC6A11, GFRA2, ZCWPW1, MARCHF5, PHC3, MYOG, RNF32, TIGD6, MC3R, ZNF304, DIAPH2-AS1, MORC1, BRD7, DOCK6, PLS1, GIP, FLRT2, HCN2,
ZBED4, NDST4, ESRP1, KCNK15, TSSK2, MMP15, MRAS, GDF9, CASP2, PEX5L, MGAT3, ASB4, CDH15, YME1L1, KRT19P2, ZC3H7B, IRGC, GAS8-AS1, GLP1R, KDSR, KLF12, TRPV5, IGSF9B, SLC24A1, MYL10,
TSPO2, SOCS7, KLHDC8A, TLX2, FIG4, ZNF562, CRX, TAC3, SLCO1A2, DOCK5, KCNK10, NEUROD4, TMEM59L, KCNAB2, CEND1, SPTB, FASTKD5, SLC12A4, ZNF221, RMDN3, TBX10, HCG4B, NPRL3, RAX, TTC38,
TRIM45, CYP1B1, WNT4, NXF2, MASP2, SLC6A2, RPGRIP1, DLGAP2, GALE, ZNF839, ALDOC, RGS6, CDH12, GRIK5, CCDC30, MBD1, CHRNA4, SLC18A3, LINC01565, TONSL, HCN4, MARK2, SEZ6L2, CMKLR1, MID1IP1,
CACNA1G, H2BC14, SPIDR, ARL4D, NGF, ENTREP1, MYCN, SMG7-AS1, AVPR1A, LRIT1, TOPBP1, MGC4859, H4C13, GSTCD, CCT8L2, SLC5A7, KCNG1, HEXA-AS1, USP49, OR2H2, GHRH, SOCS3, HYDIN, TAS2R14, ACTL7B,
ADAM30, ADH1A, EFNB1, BPNT1, TBC1D22B, SNCA, PIEZO2, RADX, OR7A17, LUZP1, GGTLC2, NEURL1, SLC66A1, ARHGEF15, P2RX2, TAB1, SLC39A9, MINAR1, TLR4, ATF7, MYH15, DNAJC4, FSTL4, CASP5, ADAM18,
MYH14, KCNK13, KLHL9, GNGT1, ZFHX2, MATN1, ANKRD36BP2, PANK3, PAX3, KIF22, CSNK1E, IFNW1, LPAL2, UBA6, ATAD5, GPR45, RO60, S100A12, ADARB1, PSORS1C1, INSM1, C2CD3, MSTN, CRACDL, SLC2A4

Down-regulated or lower (300):
TRIM26, LAMB4, ILK, TIMELESS, LIG3, TRDN, TACC1, PTGDS, ARL3, GINS3, POLDIP2, APOO, IL3, MRPL4, VPS39, OGFOD2, NFKBIB, ACP2, CYP2C19, PFKFB4, MORF4L2, SFMBT1, SMG6, SLC17A1, GSTT1,
PEA15, GYG1, UFSP2, NXN, COQ3, CASKIN2, BCAT1, SAR1A, NAV3, TUBB6, WASF2, PRSS22, RPL11, LRRFIP2, ETNK1, RAD51, CRYBB2P1, SLURP1, LMAN1L, ADRM1, XPNPEP3, EXOSC7, CLUHP3, PHB2, TRAV8-3,
OTUB2, ADGRA2, TARBP2, NCLN, EXT2, PPIB, HEBP2, TPI1, FOXM1, ZDHHC3, RPS3A, ZNF211, TP53BP2, PSMB6, ITSN1, MGST3, SDC4, IGHV5-78, HACL2, CRYBG1, PKN1, DRG2, CRYM, MYO19, TELO2,
ESD, PTMA, YIPF1, MYF5, MVK, IRF2, CMPK1, TTLL4, DKC1, CCSER2, MSL1, MED8, CAPN7, CRABP1, FTSJ1, DRC11, ZNF83, PEX14, DUS2, HS1BP3, GPR107, ANO10, KRTAP5-9, PRODH2, CIAO3,
VEGFB, ZHX3, P3H2, EMSY, RPLP1, QTRT2, HAS2, MLF2, NCAPD3, CSTF2, AASDHPPT, CLTB, MT2A, MUC3A, QRICH1, AIFM1, FKBP15, ATP2C1, EEF1A1, TMF1, ZNF532, LOC1720, ATP5F1B, SLC7A8, LRP8,
PCYT1A, MTX2, SLC25A1, KCTD2, CAP2, RPL9, SCLY, ERCC6L, ZDHHC4, MRPS14, PLA2G3, FSHR, POLR2L, RPSA, RRH, PRRG2, CT55, HRC, PSMA1, GJA1, CCT3, SLC30A5, BUB1, MC5R, CFHR5,
PLEKHO1, MRE11, RPS24, RPAP1, PAX9, PATZ1, FLNC, NOC4L, CLEC2B, ACAA1, NDUFA10, DOK5, RPS6KA4, CRYZ, MMP27, SUOX, OXSM, MYOC, TMEM176B, FSD1, ARHGDIB, CDKN2A, CFL1, CLINT1, CFTR,
RAD54L2, GIMAP4, NPPC, PSMD11, DDB1, HOXB2, COL19A1, UTP14A, SPON2, IL17RC, ITGA3, SVIL, NABP2, INO80B, FAIM2, RNF38, NAGLU, DNASE2, PSMB7, COPB2, DNM1, PCCA, ZNF91, MSN, PUF60,
TULP4, CRTAP, VIM, SHPK, CD160, ANKRD26, IQCB1, SNTB2, RPL7A, RPL27, PNPLA6, NOL12, RNF31, SFRP4, USP5, CAPZB, SMARCD1, CDCA8, OCM2, DUSP11, ARIH2, MAPKAPK5-AS1, XAB2, RAN, VOPP1,
MEST, FLJ11710, IRF2BP1, BECN1, TMEM127, RPS6KB2, COX4I1, GPT, SGSM3, FARP1, SEC24C, PLPPR2, CD63, ALKBH4, PLEKHM2, PFN1, TFAM, NDE1, TRAF2, GUCA1B, NAP1L1, LOC100131298, DRG1, SHMT1, ASRGL1,
UBE2D4, ZWINT, BLTP2, PRKCA, C16orf95, RNH1, NAA80, TARDBP, PTPA, SMARCB1, POLR3F, ADAM9, ACE2, DZIP3, TRAFD1, PUS7, CHCHD3, YKT6, RPL39L, HNF1B, TSR3, SIPA1, LRRC8E, RPS13, GDF11,
RBM28, HOXC11, SPHK2, UTP11, SLC2A6, SCN5A, NRBF2, CCN1, ESYT1, EIF3G, GRM6, MRPL11, LANCL2, DCAF11, HSD17B10, SERPINH1, LGALS1, DDX50, SLC8B1, TMEM151B, NDUFA9, ATP1A1, RND3, LOC100131825, GLO1
